Organism: Homo sapiens
Source: Harmonizome dataset LINCS L1000 CMAP Signatures of Differentially Expressed Genes for Small Molecules
Set type: small molecule perturbation
Association: gene-small molecule associations by differential expression of gene following small molecule perturbation
Measurement: gene expression by L1000 assay

Increased expression (68):
1060P11.3, ADM, ALDH1A3, ANXA4, AREG, ARHGEF2, BEX1, BTG3, CCN1, CCND2, CD44, CD55, CEBPB, CLIC4, COLEC12, CX3CL1, CXADR, DDIT3, DDIT4, DDX3Y, DKK3, DSP, EDN1, ELANE, ENO1,
EXT1, FHL2, FLNB, FOSL1, GABRP, GDF15, GEM, GUSBP3, HERPUD1, HMOX1, IARS1, INPP1, KLF6, KLK5, KRT17, KRT6B, LAMA3, LAMB3, LAMC2, LGALS4, LMO3, MAP2K5, MMD, NDRG1, NEAT1,
NID1, NT5E, PHLDA2, PIEZO2, PLAU, SARS1, SAT1, SDC1, SFRP1, SPINK1, SQSTM1, SULF1, TFAP2B, THBS2, TNFRSF12A, UPP1, VEGFA, WARS1

Decreased expression (61):
ASCL1, ATP6V0E1, AURKA, BST2, C3, CALM1, CCNA2, CCNB2, CCNF, CDKN3, CENPA, CLU, COBL, COL3A1, CRYAB, CSRP2, DLGAP5, FABP7, FAM107A, FOLR1, GPX3, GRWD1, GYG1, HBB, HOXC6,
HS3ST1, HSPA8, HSPB8, IGFBP4, KCNJ16, KIF20A, KLK11, LAMP5, LEPR, MAOB, NAT1, NR2F1, NR2F2, NUCKS1, OLFM1, PBK, PITX1, PLK1, PTP4A2, RARRES1, RBP1, RHOBTB3, RPL27A, RPS11, SCGB2A1,
SERPINF1, SLC15A2, SOX2, TCN1, TNS1, TNS3, TOP2A, TRIB2, TXLNA, VOPP1, ZBTB18

Set: BRD-K20755323_-666_SW620_6.0_h_40.0_um
